# Genes Common In Microglia And Oligodendrocytes PMID24316888

Organism: Homo sapiens
Source: Enrichr library HDSigDB Human 2021
Set type: gene signatures collected for Huntington's disease research
Resource: https://www.hdinhd.org/

Genes (17):
- C1QC (complement C1q C chain)
- C1QA (complement C1q A chain)
- GAB1 (GRB2 associated binding protein 1)
- RAP1GDS1 (Rap1 GTPase-GDP dissociation stimulator 1)
- PDGFA (platelet derived growth factor subunit A)
- CTSS (cathepsin S)
- PAK1 (p21 (RAC1) activated kinase 1)
- BIN1 (bridging integrator 1)
- FRMD4B (FERM domain containing 4B)
- SPSB1 (splA/ryanodine receptor domain and SOCS box containing 1)
- C1QB (complement C1q B chain)
- TIMP2 (TIMP metallopeptidase inhibitor 2)
- EPN2 (epsin 2)
- CHN2 (chimerin 2)
- SCARB2 (scavenger receptor class B member 2)
- SLC12A2 (solute carrier family 12 member 2)
- TMCC3 (transmembrane and coiled-coil domain family 3)

Study: PMID:24316888
